IFN-alphacon1 DB05258 human GSE5542 sample 2473
Homo sapiens, Enrichr library Drug Perturbations from GEO

Study: GSE5542
Set type: genes differentially expressed after treatment with a drug or compound
Resource: http://www.ncbi.nlm.nih.gov/geo/

Up-regulated or higher (356):
ABCC1, ACOT13, ACTG1, ADAR, ADGRE1, ADPGK, AGRN, AHSA1, AIDA, AKR1B1, AKR1C2, ALDOA, ANKFY1, AP2S1, APEX1, APOL1, APOL2, APOL6, ATP5F1B, ATP5F1E, B2M, BANF1, BASP1, BCL2L13, BSG,
BTG1, C1QBP, C1R, C1S, C5orf15, C6orf62, CALCOCO2, CAPRIN1, CASP7, CCL2, CCT2, CD47, CD59, CDC20, CEBPB, CHCHD2, CHMP5, CLIC1, CNP, COASY, COPE, CORO1C, COX6A1, CST3, CSTF3,
CTNNB1, CTSL, CXCL5, CYB5R3, CYCS, DAD1, DDX3X, DDX60, DEK, DENND5A, DHX15, DNAJA1, DNAJC7, DPYSL2, DSP, DUSP1, DUSP5, DYNC1I2, DYNLL1, DYNLT1, EHD4, EIF2AK2, EIF3CL, EIF4A3, EIF4EBP1,
EIF4H, EIF6, ELF1, ENO1, EPHX1, ETS2, F2RL1, FAM111A, FAU, FLNB, FMR1, FN1, FTH1, GABARAP, GBP1, GCLM, GDI2, GGCT, GLA, GLRX, GPI, GPX1, GPX4, GSR, GSTO1,
GTPBP2, H3-3B, H3P6, HERC5, HERC6, HIF1A, HIGD2A, HLA-A, HLA-B, HLA-C, HLA-E, HLA-F, HLA-G, HLA-J, HMOX1, HNRNPF, HNRNPM, HSPA1A, HSPA1B, HSPA5, HSPA8, HSPD1, ID1, ID3, IER2,
IFI16, IFI27, IFI30, IFI35, IFI44, IFI6, IFIH1, IFIT1, IFIT2, IFIT3, IFIT5, IFITM1, IFITM2, IFITM3, IGFBP4, IL15RA, IMPA1, IRF1, IRF2, IRF2BP1, IRF7, IRF9, ISG15, ISG20, ITM2B,
KARS1, KRT8, KYNU, LAMP3, LAP3, LAPTM4A, LBH, LGALS3BP, LIPA, LMO2, LRP10, LY6E, MCL1, MET, MIF, MLEC, MORF4L1, MPDU1, MRPL12, MRPL17, MSRB1, MT1F, MT1G, MT1H, MT1HL1,
MT1X, MT2A, MTIF2, MTUS1, MVP, MX1, MX2, MYC, MYD88, MYL6, NAA50, NAMPT, NAP1L1, NAPA, NBN, NDUFA1, NFKBIA, NME1-NME2, NMI, NNMT, NONO, NPC2, NRP1, NUP107, OAS1,
OAS2, OAS3, OASL, OAZ1, OGFR, OPHN1, OSMR, P4HB, PA2G4, PARP12, PARP4, PDCL3P4, PDGFRL, PDIA6, PDLIM1, PFN1, PGAM1, PGD, PHF11, PLOD2, PLP2, PLS3, PLSCR1, PMAIP1, PMP22,
POLR2I, POLR2L, POMP, PON2, POP4, PPIB, PPP2R2A, PPP4C, PRKD2, PSENEN, PSMA3, PSMA4, PSMA5, PSMA6, PSMB2, PSMB3, PSMB7, PSMB8, PSMB9, PSME1, PSME2, PTBP1, PTMA, PTOV1, PTPRO,
RAB5IF, RABAC1, RACK1, RBCK1, RIGI, RND3, RNF114, RNF19B, RPL11, RPL12, RPL13, RPL18AP3, RPL22, RPL29, RPL32, RPL35, RPLP0, RPLP0P6, RPLP2, RPS13, RPS16, RPS19, RPS21, RPS4Y1, RSAD2,
S100A11, S100A6, SAMD9, SAMHD1, SCO2, SERPINB9, SETP4, SHFL, SIK1, SLC12A7, SLC25A28, SLC25A6, SLC30A1, SLC35B1, SMARCA5, SNRNP70, SNRPB, SNRPD2, SNRPF, SP100, SP110, SPATS2L, SPP1, SQOR, STAT1,
STAT3, TALDO1, TAP1, TBCA, TDRD7, TENT5A, TGFBI, TGIF1, TGM2, THEMIS2, TLR3, TMED2, TMEM109, TMEM140, TMEM258, TMEM50A, TMSB10, TMX1, TNFRSF12A, TNFRSF1A, TOP1, TPT1, TRAM1, TRANK1, TREX1,
TRIM14, TRIM21, TRIM22, TRIM25, TRIM26, TRIM28, TRIM38, TRIM5, TRIM6-TRIM34, TRIP12, TSKU, TSPAN3, TUBB, TUBB3, TYMS, U2AF1, UBB, UBC, UBE2L6, UBE2M, UBE2S, UBE2Z, UQCR10, UQCRQ, USP18,
WARS1, XAF1, YBX3, ZC3HAV1, ZMPSTE24, ZNF207

Down-regulated or lower (244):
AARS1, ACLY, ACTN4, AGPAT5, AHNAK2, AKAP12, AKR1B10, AKR1C3, ANXA2, ANXA2P3, APMAP, ARPC5L, ATF4, ATIC, ATP1B1, ATP2A2, ATP5F1A, ATP5ME, ATP5MF, ATP5PB, BAG3, BCS1L, BFAR, BUB1B, CALM2,
CANT1, CAV1, CCNB2, CCT5, CD24, CDK2AP1, CEP55, CERK, CERS2, CFL1, CLTA, CLTC, CNBP, CNOT7, CPSF7, CRTC3, CSGALNACT1, CSTB, CUL3, CYC1, DDX1, DDX10, DDX5, DKK1, DNAAF5,
EEF1A1P9, EEF1B2, EIF4A2, EIF4G2, EMC6, ERH, ERP29, FABP5, FAM168B, FAM171A1, FEN1, FHL2, FN3KRP, FTH1P5, FTL, FZD2, GABARAPL2, GAPDH, GARS1, GCSHP5, GET1, GGT2P, GLO1, GPRC5A, H2AZ1,
HEATR1, HILPDA, HJURP, HMGN1, HMGN2, HNRNPA0, HNRNPAB, HNRNPH1, HSP90AA1, HSPE1, IARS1, IDH1, IER3, IMP3, INHBB, ISCU, ITGAV, JAK1, JPT1, KCMF1, KPNA2, KPNB1, KRT18, KRT7, KRT81,
LASP1, LDHA, LDHB, LOC100507328, LOC728825, LRPPRC, MDH1, MDH2, MICAL2, MLLT11, MLPH, MMADHC, MMD, MPRIP, MRPL15, MRPL18, MRPL3, MYBL2, MYH9, MYL12A, NACA, NCKAP1, NDUFB1, NDUFB3, NGRN,
NHP2, NOP10, NPM1, NT5DC2, NUCLEOLIN, ODC1, OLA1, PABPC3, PACSIN2, PALLD, PDCD6IP, PFKFB3, PFKP, PHB2, PLAU, PMPCB, POP5, PPIA, PPP1CC, PRDX1, PRPF8, PRR13, PRSS23, PSMC4, PSMD7,
PTDSS1, RAB1A, RAC1, RBBP8, REPIN1, RHBDF2, RNASEH2A, RNF44, RPL10, RPL13A, RPL13AP6, RPL19, RPL21, RPL23, RPL23A, RPL26, RPL27, RPL27A, RPL28, RPL30, RPL34, RPL37, RPL4, RPL41, RPL5,
RPL6, RPL7A, RPLP1, RPS15A, RPS17, RPS2, RPS20, RPS23, RPS26, RPS27, RPS27A, RPS27L, RPS29, RPS4X, RPS6, RPS7, RPS8, RPSA, RRM2, RTRAF, SEC11A, SEC61B, SLC25A5, SLC38A1, SLC7A5,
SNRPA, SNRPB2, SNRPE, SNRPG, SOD1, SPDL1, SPINT2, SRP9, ST3GAL5, STARD7, STRAP, TFRC, TIMM8B, TK1, TMEM147, TMEM14B, TMEM43, TMSB4X, TNIP1, TOMM70, TPM1, TPX2, TRAP1, TUBA1C, TUBA4A,
TUFM, TXN, TXNL1, TXNRD1, UBA2, UBA52, UBE2C, UBE2E1, UBE2G1, UCHL1, UQCRB, UQCRFS1, WAC, WDR12, WDR45B, WDR82, XPC, ZBED5, ZWINT
